Organism: Homo sapiens
Source: Harmonizome dataset NIBR DRUG-seq U2OS MoA Box Gene Expression Profiles
Set type: drug perturbation
Association: gene-drug perturbation associations by differential expression of gene following drug perturbation
Measurement: gene expression by RNA-seq

Increased expression (44):
RPL31, SPCS1, RPLP2, NME1, RBM3, SCNN1A, MT2A, RRP7A, MT1E, CDC20, BLVRB, UQCR10, FAU, LGALS1, RPS28, ELOB, PSMA7, PSMB3, CCNI, SNRPD2, PPDPF, PQBP1, CTSA, S100A9, GMPR,
THOC6, AMTN, STOML2, PER1, RPL18A, YWHAB, MCM5, KRT18, UBC, RPP21, NDUFA11, RHOG, NDUFS8, GSTO1, RANBP1, DDIT4, ECI1, CD63, ANXA2

Decreased expression (32):
POTEF PCBP1 HNRNPA2B1 APEX1 STIP1 EEF2 CLU ESYT1 DDX42 ANXA5 VCP FKBP4 MYH9 WDR18 CALB2 ATP6V0C CKAP5 REXO2 SEZ6L2 PKN2 PPP2R1A VPS72 GRN PFDN1 RABGAP1
MAP3K7CL ARF6 GNPDA1 ACTN1 USP5 LMBR1 DPP3

Gene set: BE-41-AV63_10uM
Dose=10uM, Miglitol, SGLT-3 Activators;alpha-Glucosidase Inhibitors targeting GAA, SLC5A4 (Novartis, 441314)
Link: https://pubchem.ncbi.nlm.nih.gov/compound/441314
